Organism: Homo sapiens
Source: Enrichr library LINCS L1000 Chem Pert
Set type: genes differentially expressed after treatment with a drug or compound
Resource: https://clue.io/

Up-regulated or higher (97):
ADGRE5, AMIGO2, ARID5B, ATP1B1, ATP2A3, BAMBI, BCAM, CAB39, CCN2, CCNG1, CD55, CD59, CD9, CDKN1A, CEMIP, CEMIP2, CHI3L1, CITED2, CLU, COL4A3, COL6A3, CRYZ, CST3, CXCL2, CYFIP2,
DAB2, DEFB1, DICER1, DNAJB1, DSE, EFNB2, EGF, ENPP2, EPHX1, FOXO1, FTH1, FUCA1, FXR1, GABARAPL1, GATA6, GLUL, GSTM3, GUSBP3, H2BC21, HECA, HLA-B, HLA-C, HSPA1A, HSPA8, HTR2B,
IFI27, ITGAV, KDM5B, KIAA0232, LAMP2, LAPTM4B, LGALS8, LOC100272216, MIR22HG, MSMO1, MTSS1, MYL9, NCOA3, NET1, NRIP1, NUDT9, P4HA2, PDGFC, PDIA3, PEG10, PIK3R3, PLBD1, PPP1R16B, QPRT, RAI14,
RBM47, RPL31, RPS27L, RYBP, SDC4, SELENOP, SESN1, SNHG32, SSBP2, ST13, TCF7L2, TFPI, TIMP3, TMEM135, TNFSF10, TRAF5, TXNIP, WT1, XIST, ZFP36L1, ZMAT3, ZNF91

Down-regulated or lower (110):
- CENPE (centromere protein E)
- KIF20A (kinesin family member 20A)
- CEP55 (centrosomal protein 55)
- RMI1 (RecQ mediated genome instability 1)
- HMMR (hyaluronan mediated motility receptor)
- DEPDC1 (DEP domain containing 1)
- DHFR (dihydrofolate reductase)
- UBE2S (ubiquitin conjugating enzyme E2 S)
- PLK1 (polo like kinase 1)
- ASPM (assembly factor for spindle microtubules)
- CENPF (centromere protein F)
- MAD2L1 (mitotic arrest deficient 2 like 1)
- MCM3 (minichromosome maintenance complex component 3)
- CCDC85B (coiled-coil domain containing 85B)
- EZH2 (enhancer of zeste 2 polycomb repressive complex 2 subunit)
- MCM7 (minichromosome maintenance complex component 7)
- CDCA4 (cell division cycle associated 4)
- GHR (growth hormone receptor)
- SNAP25 (synaptosome associated protein 25)
- PARP2 (poly(ADP-ribose) polymerase 2)
- FOXM1 (forkhead box M1)
- CDC45 (cell division cycle 45)
- NPY1R (neuropeptide Y receptor Y1)
- TPX2 (TPX2 microtubule nucleation factor)
- FEN1 (flap structure-specific endonuclease 1)
- ATAD2 (ATPase family AAA domain containing 2)
- BUB1 (BUB1 mitotic checkpoint serine/threonine kinase)
- CENPU (centromere protein U)
- CXCL14 (C-X-C motif chemokine ligand 14)
- RNASEH2A (ribonuclease H2 subunit A)
- BIRC5 (baculoviral IAP repeat containing 5)
- NEK2 (NIMA related kinase 2)
- CDK2 (cyclin dependent kinase 2)
- TBC1D31 (TBC1 domain family member 31)
- FANCI (FA complementation group I)
- RANBP1 (RAN binding protein 1)
- RRM2 (ribonucleotide reductase regulatory subunit M2)
- NEIL3 (nei like DNA glycosylase 3)
- CENPA (centromere protein A)
- MCM6 (minichromosome maintenance complex component 6)
- TK1 (thymidine kinase 1)
- PLPPR4 (phospholipid phosphatase related 4)
- FAM216A (family with sequence similarity 216 member A)
- PCK2 (phosphoenolpyruvate carboxykinase 2, mitochondrial)
- PRC1 (protein regulator of cytokinesis 1)
- MYBL2 (MYB proto-oncogene like 2)
- EREG (epiregulin)
- GINS2 (GINS complex subunit 2)
- CDC20 (cell division cycle 20)
- PMAIP1 (phorbol-12-myristate-13-acetate-induced protein 1)
- PAFAH1B3 (platelet activating factor acetylhydrolase 1b catalytic subunit 3)
- CDKN3 (cyclin dependent kinase inhibitor 3)
- FKBP11 (FKBP prolyl isomerase 11)
- NUP85 (nucleoporin 85)
- KRT7 (keratin 7)
- GTSE1 (G2 and S-phase expressed 1)
- LTF (lactotransferrin)
- PBK (PDZ binding kinase)
- MYBL1 (MYB proto-oncogene like 1)
- EXO1 (exonuclease 1)
- NEMP1 (nuclear envelope integral membrane protein 1)
- NUSAP1 (nucleolar and spindle associated protein 1)
- CETN3 (centrin 3)
- STC2 (stanniocalcin 2)
- GPM6B (glycoprotein M6B)
- SPC25 (SPC25 component of NDC80 kinetochore complex)
- H2AX (H2A.X variant histone)
- ASF1B (anti-silencing function 1B histone chaperone)
- MCM4 (minichromosome maintenance complex component 4)
- KRT23 (keratin 23)
- C1orf116 (chromosome 1 open reading frame 116)
- PNP (purine nucleoside phosphorylase)
- BRCA1 (BRCA1 DNA repair associated)
- SMC4 (structural maintenance of chromosomes 4)
- CDC6 (cell division cycle 6)
- DTL (denticleless E3 ubiquitin protein ligase adapter)
- RFC3 (replication factor C subunit 3)
- TRIP13 (thyroid hormone receptor interactor 13)
- LAGE3 (L antigen family member 3)
- FABP5 (fatty acid binding protein 5)
- TMEM158 (transmembrane protein 158)
- ID1 (inhibitor of DNA binding 1)
- MCM10 (minichromosome maintenance 10 replication initiation factor)
- OIP5 (Opa interacting protein 5)
- CD320 (CD320 molecule)
- LGALS1 (galectin 1)
- RXYLT1 (ribitol xylosyltransferase 1)
- APOBEC3B (apolipoprotein B mRNA editing enzyme catalytic subunit 3B)
- MCM2 (minichromosome maintenance complex component 2)
- IGL (immunoglobulin lambda locus)
- ZWINT (ZW10 interacting kinetochore protein)
- C3 (complement C3)
- HMGB2 (high mobility group box 2)
- TOP2A (DNA topoisomerase II alpha)
- NCAPG (non-SMC condensin I complex subunit G)
- JPT1 (Jupiter microtubule associated homolog 1)
- MKI67 (marker of proliferation Ki-67)
- KIF18B (kinesin family member 18B)
- LMNB1 (lamin B1)
- SYNM (synemin)
- MELK (maternal embryonic leucine zipper kinase)
- KIF4A (kinesin family member 4A)
- PRIM1 (DNA primase subunit 1)
- NLRP2 (NLR family pyrin domain containing 2)
- SUV39H1 (SUV39H1 histone lysine methyltransferase)
- MCM5 (minichromosome maintenance complex component 5)
- CCNA2 (cyclin A2)
- INPP4B (inositol polyphosphate-4-phosphatase type II B)
- VSNL1 (visinin like 1)
- SPP1 (secreted phosphoprotein 1)

Set: LJP006 LNCAP 24H-geldanamycin-1.11
